# scopolamine-4803

Organism: Homo sapiens
Source: Harmonizome dataset CMAP Signatures of Differentially Expressed Genes for Small Molecules
Set type: small molecule perturbation
Association: gene-small molecule associations by differential expression of gene following small molecule perturbation
Measurement: gene expression by microarray

Increased expression (98):
- TSC22D4 (TSC22 domain family member 4)
- GP6 (glycoprotein VI platelet)
- BTRC (beta-transducin repeat containing E3 ubiquitin protein ligase)
- PPP5C (protein phosphatase 5 catalytic subunit)
- TNS1 (tensin 1)
- MVP (major vault protein)
- SH3BP2 (SH3 domain binding protein 2)
- SLC16A3 (solute carrier family 16 member 3)
- CWF19L1 (CWF19 like cell cycle control factor 1)
- FNDC3A (fibronectin type III domain containing 3A)
- CARD14 (caspase recruitment domain family member 14)
- AHNAK2 (AHNAK nucleoprotein 2)
- MAPK1 (mitogen-activated protein kinase 1)
- PTPRJ (protein tyrosine phosphatase receptor type J)
- TUBA3C (tubulin alpha 3c)
- POLL (DNA polymerase lambda)
- HSPA12A (heat shock protein family A (Hsp70) member 12A)
- GNG13 (G protein subunit gamma 13)
- PVR (PVR cell adhesion molecule)
- POPDC3 (popeye domain cAMP effector 3)
- SYN3 (synapsin III)
- EIF2AK1 (eukaryotic translation initiation factor 2 alpha kinase 1)
- SIGLEC6 (sialic acid binding Ig like lectin 6)
- AAK1 (AP2 associated kinase 1)
- MAPK11 (mitogen-activated protein kinase 11)
- HTR1B (5-hydroxytryptamine receptor 1B)
- ARHGAP33 (Rho GTPase activating protein 33)
- APAF1 (apoptotic peptidase activating factor 1)
- KBTBD11 (kelch repeat and BTB domain containing 11)
- FBXO38 (F-box protein 38)
- VPREB3 (V-set pre-B cell surrogate light chain 3)
- CAMK1 (calcium/calmodulin dependent protein kinase I)
- OLFML2A (olfactomedin like 2A)
- BHLHE40 (basic helix-loop-helix family member e40)
- GPR3 (G protein-coupled receptor 3)
- REM1 (RRAD and GEM like GTPase 1)
- GRM1 (glutamate metabotropic receptor 1)
- ZNF337 (zinc finger protein 337)
- TLE1 (TLE family member 1, transcriptional corepressor)
- IL33R (interleukin 33 receptor)
- CACNB4 (calcium voltage-gated channel auxiliary subunit beta 4)
- PCNX2 (pecanex 2)
- LPCAT3 (lysophosphatidylcholine acyltransferase 3)
- SMAD5 (SMAD family member 5)
- CPNE7 (copine 7)
- SLC6A8 (solute carrier family 6 member 8)
- TAF6L (TATA-box binding protein associated factor 6 like)
- CHKB (choline kinase beta)
- GPR4 (G protein-coupled receptor 4)
- PPP4R4 (protein phosphatase 4 regulatory subunit 4)
- APLNR (apelin receptor)
- SERHL2 (serine hydrolase like 2)
- WDFY3 (WD repeat and FYVE domain containing 3)
- PIP5K1A (phosphatidylinositol-4-phosphate 5-kinase type 1 alpha)
- TRA2A (transformer 2 alpha homolog)
- TP53I11 (tumor protein p53 inducible protein 11)
- CLCA2 (chloride channel accessory 2)
- PDX1 (pancreatic and duodenal homeobox 1)
- RAD51B (RAD51 paralog B)
- IL2RA (interleukin 2 receptor subunit alpha)
- CD58 (CD58 molecule)
- RPS3A (ribosomal protein S3A)
- SUGP1 (SURP and G-patch domain containing 1)
- WNK1 (WNK lysine deficient protein kinase 1)
- PLLP (plasmolipin)
- HOXB5 (homeobox B5)
- CALB2 (calbindin 2)
- TBXA2R (thromboxane A2 receptor)
- HLA-F (major histocompatibility complex, class I, F)
- TBL2 (transducin beta like 2)
- MSH6 (mutS homolog 6)
- ZNF528 (zinc finger protein 528)
- RASL11B (RAS like family 11 member B)
- KAT8 (lysine acetyltransferase 8)
- USB1 (U6 snRNA biogenesis phosphodiesterase 1)
- ARHGAP1 (Rho GTPase activating protein 1)
- ALPI (alkaline phosphatase, intestinal)
- AKR1B1 (aldo-keto reductase family 1 member B)
- ITFG2 (integrin alpha FG-GAP repeat containing 2)
- TRIB2 (tribbles pseudokinase 2)
- STRA6 (signaling receptor and transporter of retinol STRA6)
- TRIM23 (tripartite motif containing 23)
- RRN3P1 (RRN3 pseudogene 1)
- NEDD4L (NEDD4 like E3 ubiquitin protein ligase)
- SLC7A1 (solute carrier family 7 member 1)
- APC (APC regulator of Wnt signaling pathway)
- THBS3 (thrombospondin 3)
- ITPR3 (inositol 1,4,5-trisphosphate receptor type 3)
- CAPRIN1 (cell cycle associated protein 1)
- B4GALT1 (beta-1,4-galactosyltransferase 1)
- PAX5 (paired box 5)
- FNTB (farnesyltransferase, CAAX box, subunit beta)
- POT1 (protection of telomeres 1)
- THBD (thrombomodulin)
- MTA2 (metastasis associated 1 family member 2)
- RBMS2 (RNA binding motif single stranded interacting protein 2)
- PIN1P1 (peptidylprolyl cis/trans isomerase, NIMA-interacting 1 pseudogene 1)
- HMGA1 (high mobility group AT-hook 1)

Decreased expression (98):
- ACTL8 (actin like 8)
- AGPAT3 (1-acylglycerol-3-phosphate O-acyltransferase 3)
- AHCTF1 (AT-hook containing transcription factor 1)
- ALOX12P2 (arachidonate 12-lipoxygenase pseudogene 2)
- APOLD1 (apolipoprotein L domain containing 1)
- ARHGAP5 (Rho GTPase activating protein 5)
- BAHCC1 (BAH domain and coiled-coil containing 1)
- BBS7 (Bardet-Biedl syndrome 7)
- BCAS1 (brain enriched myelin associated protein 1)
- BMAL2 (basic helix-loop-helix ARNT like 2)
- CD2AP (CD2 associated protein)
- CENPO (centromere protein O)
- CRYBG3 (crystallin beta-gamma domain containing 3)
- CTNNBIP1 (catenin beta interacting protein 1)
- CUL9 (cullin 9)
- CXADR (CXADR cell adhesion molecule)
- DGAT1 (diacylglycerol O-acyltransferase 1)
- F3 (coagulation factor III, tissue factor)
- FANCE (FA complementation group E)
- FBXL2 (F-box and leucine rich repeat protein 2)
- FGF23 (fibroblast growth factor 23)
- GADD45G (growth arrest and DNA damage inducible gamma)
- GINS4 (GINS complex subunit 4)
- GLS2 (glutaminase 2)
- GTF2H3 (general transcription factor IIH subunit 3)
- H2AC16 (H2A clustered histone 16)
- HAUS6 (HAUS augmin like complex subunit 6)
- HDAC4 (histone deacetylase 4)
- HERC5 (HECT and RLD domain containing E3 ubiquitin protein ligase 5)
- HIVEP3 (HIVEP zinc finger 3)
- HMOX1 (heme oxygenase 1)
- IFI6 (interferon alpha inducible protein 6)
- IFIT1 (interferon induced protein with tetratricopeptide repeats 1)
- IFT22 (intraflagellar transport 22)
- IL17RA (interleukin 17 receptor A)
- ITGA3 (integrin subunit alpha 3)
- JUNB (JunB proto-oncogene, AP-1 transcription factor subunit)
- KCNK12 (potassium two pore domain channel subfamily K member 12)
- KHDRBS3 (KH RNA binding domain containing, signal transduction associated 3)
- KLHL26 (kelch like family member 26)
- KREMEN2 (kringle containing transmembrane protein 2)
- LHX1 (LIM homeobox 1)
- LINC00597 (long independently transcribed non-coding RNA 597)
- LMNB1 (lamin B1)
- LRCH1 (leucine rich repeats and calponin homology domain containing 1)
- LRFN3 (leucine rich repeat and fibronectin type III domain containing 3)
- MC1R (melanocortin 1 receptor)
- MFAP2 (microfibril associated protein 2)
- MICAL1 (microtubule associated monooxygenase, calponin and LIM domain containing 1)
- MUL1 (mitochondrial E3 ubiquitin protein ligase 1)
- NEUROD4 (neuronal differentiation 4)
- NFE2L3 (NFE2 like bZIP transcription factor 3)
- NRTN (neurturin)
- ONECUT2 (one cut homeobox 2)
- OR2F1 (olfactory receptor family 2 subfamily F member 1)
- PDLIM2 (PDZ and LIM domain 2)
- PEX26 (peroxisomal biogenesis factor 26)
- PIGQ (phosphatidylinositol glycan anchor biosynthesis class Q)
- PPP4R3B (protein phosphatase 4 regulatory subunit 3B)
- PYCR3 (pyrroline-5-carboxylate reductase 3)
- QTRT1 (queuine tRNA-ribosyltransferase catalytic subunit 1)
- RFWD3 (ring finger and WD repeat domain 3)
- RNF39 (ring finger protein 39)
- RPL13P5 (ribosomal protein L13 pseudogene 5)
- RPL23AP32 (ribosomal protein L23a pseudogene 32)
- RPRD2 (regulation of nuclear pre-mRNA domain containing 2)
- RTL10 (retrotransposon Gag like 10)
- S100A2 (S100 calcium binding protein A2)
- SAYSD1 (SAYSVFN motif domain containing 1)
- SGPP1 (sphingosine-1-phosphate phosphatase 1)
- SND1-IT1 (SND1 intronic transcript 1)
- SNX16 (sorting nexin 16)
- SPAG4 (sperm associated antigen 4)
- SPRY2 (sprouty RTK signaling antagonist 2)
- SPTLC3 (serine palmitoyltransferase long chain base subunit 3)
- STARD5 (StAR related lipid transfer domain containing 5)
- SYNC (syncoilin, intermediate filament protein)
- TAF13 (TATA-box binding protein associated factor 13)
- TAOK1 (TAO kinase 1)
- TIMM50 (translocase of inner mitochondrial membrane 50)
- TLN1 (talin 1)
- TMEM45A (transmembrane protein 45A)
- TNRC6B (trinucleotide repeat containing adaptor 6B)
- TPCN1 (two pore segment channel 1)
- TRPM4 (transient receptor potential cation channel subfamily M member 4)
- TSGA10 (testis specific 10)
- TTBK2 (tau tubulin kinase 2)
- TUBA3D (tubulin alpha 3d)
- UNC119 (unc-119 lipid binding chaperone)
- UPP1 (uridine phosphorylase 1)
- XRCC2 (X-ray repair cross complementing 2)
- YEATS4 (YEATS domain containing 4)
- ZBTB22 (zinc finger and BTB domain containing 22)
- ZCWPW1 (zinc finger CW-type and PWWP domain containing 1)
- ZNF134 (zinc finger protein 134)
- ZNF219 (zinc finger protein 219)
- ZNF329 (zinc finger protein 329)
- ZNF652 (zinc finger protein 652)
